Organism: Homo sapiens
Source: Enrichr library RNAseq Automatic GEO Signatures Human
Set type: genes differentially expressed between conditions of a GEO RNA-seq study

Up-regulated or higher (250):
ACSL5, ADGRG1, ADORA2B, AFAP1, ALDH1A3, ALPP, ANGPTL4, ANO1, ANO9, ANXA8, APC, APOBEC3G, APOL3, ARHGAP29, ARHGEF16, ATP1A1, ATP9A, B2M, BCAM, BIRC3, C1QTNF1, C3, CACNG6, CALM3, CAPN1,
CARD10, CAV1, CCND2, CD109, CD74, CD9, CDC42BPG, CDC42EP4, CDH1, CDH3, CDK6, CDS1, CEACAM1, CGN, CLDN4, CLDN7, CLSTN1, COBL, COL27A1, COL6A1, CPNE1, CTNNBIP1, CTSD, CTSS, CXCL16,
CYP27A1, DDIT4, DDR1, DHRS3, DSE, DSTN, DUSP4, DUSP5, ECE1, EFHD2, EFNA5, EHD1, EHF, ELF3, ELFN2, ELOVL6, ELOVL7, EMP1, ENAH, EPCAM, ERAP1, ERMP1, ERO1A, ERRFI1, ESRP1,
ETS1, F11R, F2RL1, F3, FAM20C, FERMT1, FGD5, FHDC1, FHL2, FKBP1A, FSCN1, GALNT10, GALNT7, GJB2, GNG4, GPRC5A, GPRC5B, GRK3, GTF2F2, HLA-A, HLA-B, HLA-C, HLA-DQB1, HLA-DRA, HOOK1,
ICAM1, ICOSLG, IFIH1, IFITM1, IL32, INAVA, INHBB, IRF1, ITGAV, ITGB4, JUP, KIAA1671, KLF4, KLK10, KRT6A, KRT7, KRT80, L1CAM, LAD1, LAMA3, LAMB1, LAMC2, LCN2, LGALS3BP, LLGL2,
LPCAT3, LRATD2, LRIG1, LRRC8B, LSR, LY6E, MAB21L4, MAL2, MAOA, MAP7, MBP, MELTF, MET, MGLL, MGST1, MISP, MMP9, MOB3A, MROH6, MT1E, MT2A, MTUS1, MYC, MYO18A, MYOF,
NCOA7, NEDD4L, NFKB2, NFKBIA, NKD2, NPAS2, NT5E, NTSR1, OAS3, PARD6B, PER1, PERP, PKP3, PLAT, PLAU, PLAUR, PM20D2, PMEPA1, POLR1D, PPL, PRDX3, PRRG4, PSD3, PSMB10, PSMB8,
PSMB9, PTK7, PTPRK, RAB31, RAC2, RIPK4, ROR1, S100A2, SAA1, SAA2, SAMHD1, SCNN1A, SDC4, SEC14L1, SERPINA1, SGPP2, SH2D3A, SLC12A7, SLC12A9, SLC16A9, SLC2A6, SLC38A5, SLC43A3, SLC44A1, SLC45A3,
SLC9A7, SLCO2A1, SLCO4A1, SMAD6, SNX5, SOD2, SPINT1, SPINT2, SPNS2, ST14, STAT3, STC2, SULF2, SVIL, SYNGR2, TANC2, TAP1, TAP2, TAPBP, TBC1D4, TGFA, THBS1, TIMP3, TK1, TMEM132A,
TMEM141, TMSB4X, TNC, TNFAIP2, TNFAIP3, TNFRSF6B, TNIP1, TNS3, TPM1, TRBC2, TRIM2, TRIM8, TSPAN13, TSPAN15, UBASH3B, VCL, VWA2, WFDC2, WNT10A, XPO4, ZBTB18, ZC3H12A, ZDHHC20, ZNF395, ZNFX1

Down-regulated or lower (250):
ABHD6, ABLIM1, AC025335.1, ADAM19, ADAMTS8, ADGRG2, ADRA2C, APCDD1, APEX2, ARG2, ARHGAP32, ARL4C, ASB4, ASNS, AXIN2, BAMBI, BCL2L15, BLVRA, BMP4, CADM4, CALCOCO1, CALM1, CAPNS1, CBS, CCDC3,
CCND1, CD63, CD8B, CDC42BPA, CDK15, CHST11, CKMT2, CLIC4, CLSTN2, CLTC, CLU, COL13A1, COL4A2, CPLX2, CRTAP, CST7, CTDSPL, CTNNB1, CTR9, CTSB, CXCR4, CYB5R2, DBN1, DCLK1, DDAH2,
DDIT3, DNM1, DOCK9, DUSP6, EDAR, EFNB1, EGR1, EGR3, EIF4B, ENTPD4, EPB41L1, EPB41L4A, EPDR1, EPHA4, ESYT1, ETV3, EVA1C, EXT1, FAM169A, FARP1, FKBP9, FMNL3, FN1, FOS, FOXD1,
FOXN3, FOXQ1, GABARAPL1, GARS1, GDF11, GLI3, GNAL, GSTM4, H1-2, H2AC6, H2BC12, H2BC21, H4C9, HIBADH, HMGCS2, HOXB3, HOXB8, HUNK, ID2, IDS, IER5, IFI27, IFITM2, IFRD1, IGFBP4,
IGFBP6, IGFBP7, IQGAP2, IRAG1, ITGA1, ITGA7, KCNJ5, KCNMA1, KDM7A, KIF1A, KIZ, KLF5, KRT23, KRT5, KRT71, KRT74, LBH, LEF1, LHX6, LMO2, LTBP2, LZTS1, MAGED2, MAP1B, MARS1,
MDK, METTL9, MOSPD1, MPP7, MRC2, MRPS6, MSI2, MSRB3, MSX1, MYH7B, MYO1D, MYO5A, NAB2, NANOS1, NCS1, NDRG1, NEBL, NECTIN1, NELL2, NEMP1, NFE2L3, NGFR, NIBAN1, NKD1, NLK,
NMNAT2, NPC2, NPTX2, NQO1, NR2F1, NRP2, NSMF, NUAK1, NUDT4, OXR1, PADI1, PAQR5, PCK2, PDE4D, PDGFA, PDP1, PHGDH, PHLDA3, PHLDB2, PLXND1, PMP22, PNPLA7, PON2, PPARD, PPFIBP1,
PPM1H, PRAG1, PRF1, PSAT1, PTCH1, PYGL, QPCT, RAB3B, RAPGEF3, RASL10B, RBP1, RHOB, RHOBTB3, RNF43, RUNX2, SCARA3, SCML1, SCRN1, SDC3, SDK1, SELENON, SEMA3B, SEPTIN4, SERINC2, SERPINE1,
SH3KBP1, SHC1, SIPA1L2, SKAP1, SLC1A5, SLC2A3, SLC30A10, SLC48A1, SLC5A3, SLC7A8, SLIT1, SP5, SPATS2L, SPTB, SRGAP2, STARD4, STMN1, SYK, SYNE3, TBX3, TCAF1, TENM3, TGM2, TIMELESS, TMEM45B,
TMEM98, TMT1B, TNFAIP1, TNFRSF19, TNNC1, TOP2A, TRIB2, TRPV2, TUBA1A, TUBA1B, TUBB2A, TUBB3, UBXN10, UCP2, VGF, VLDLR, WLS, WNT5A, XPOT, ZAP70, ZC3H11B, ZNF185, ZNF385A, ZNF704, ZNRF3

Gene set: Comparing Apc-Defective Apc-Restored Sw480 GSE76307 2
Study: GSE76307
